CPC006 A375 24H-nicardipine hydrochloride-10.0
Homo sapiens, Enrichr library LINCS L1000 Chem Pert

Set type: genes differentially expressed after treatment with a drug or compound
Resource: https://clue.io/

Up-regulated or higher (34):
- MLEC (malectin)
- CCKAR (cholecystokinin A receptor)
- JMJD7 (jumonji domain containing 7)
- HNRNPF (heterogeneous nuclear ribonucleoprotein F)
- NR4A2 (nuclear receptor subfamily 4 group A member 2)
- P2RY13 (purinergic receptor P2Y13)
- NRXN2 (neurexin 2)
- YME1L1 (YME1 like 1 ATPase)
- KCNQ1 (potassium voltage-gated channel subfamily Q member 1)
- ITGB1BP1 (integrin subunit beta 1 binding protein 1)
- PHKA1 (phosphorylase kinase regulatory subunit alpha 1)
- MPZL1 (myelin protein zero like 1)
- ATP1B1 (ATPase Na+/K+ transporting subunit beta 1)
- EXOSC4 (exosome component 4)
- KCNMA1 (potassium calcium-activated channel subfamily M alpha 1)
- MOG (myelin oligodendrocyte glycoprotein)
- ADSL (adenylosuccinate lyase)
- IFT122 (intraflagellar transport 122)
- IGHMBP2 (immunoglobulin mu DNA binding protein 2)
- CHAC1 (ChaC glutathione specific gamma-glutamylcyclotransferase 1)
- L1CAM (L1 cell adhesion molecule)
- PCBD1 (pterin-4 alpha-carbinolamine dehydratase 1)
- AASS (aminoadipate-semialdehyde synthase)
- PAIP1 (poly(A) binding protein interacting protein 1)
- CXCR4 (C-X-C motif chemokine receptor 4)
- DYNLT3 (dynein light chain Tctex-type 3)
- FSD1 (fibronectin type III and SPRY domain containing 1)
- MRM2 (mitochondrial rRNA methyltransferase 2)
- GINS2 (GINS complex subunit 2)
- ZNF768 (zinc finger protein 768)
- ZNF493 (zinc finger protein 493)
- IGHM (immunoglobulin heavy constant mu)
- ST6GAL1 (ST6 beta-galactoside alpha-2,6-sialyltransferase 1)
- ZNF329 (zinc finger protein 329)

Down-regulated or lower (27):
ADD3, AHNAK, ANXA11, ARHGAP35, ARHGEF2, ARID1A, ARPP19, ASMT, BGN, CNOT8, DICER1, EDA, FN1, GGA1, GULP1, IFI44L, IGFBP1, KAZALD1, MELK, NOP14-AS1, PTPRF, RETREG2, RMC1, SMAD3, SMYD3,
TMEM267, ZNF821
